Set: Genes Changed In Astrocytes Of zQ175DN Vs HdhQ20 PMID32681824
Species: Mus musculus
Database: Enrichr library HDSigDB Mouse 2021
Study: PMID:32681824
Set type: gene signatures collected for Huntington's disease research
Resource: https://www.hdinhd.org/

Genes (412):
Abca1 Abhd12 Acp2 Acsl3 Actb Adam23 Adgrb3 Adgrl3 Aim2 Ajm1 Akap11 Alcam Alg11 Anapc1 Ankle2 Aplp2 Apmap Apod Arfgef3 Arhgap10 Arhgdia Arl3 Arpc4 Arpp21 Astn1
Atg2b Atp1a3 Atp1b1 Atp1b3 Atp2a2 Atp2c1 Atp6ap1 Atp6v0a1 Atp8a1 Atrx B3galnt1 Birc6 Bmerb1 Bmpr2 Bpnt2 C1d Cacna2d1 Cacnb1 Cacnb2 Cacnb4 Canx Capzb Casd1 Casp8ap2 Cbx4
Ccdc47 Cd47 Cdc40 Cdc50a Cdh11 Cdk16 Cdkl2 Cds2 Celf4 Celsr2 Cfl1 Chl1 Chn1 Chp1 Clcn3 Clcn4 Clspn Clstn1 Cnnm1 Cnr1 Cntnap2 Copa Cops7a Cox8a Cpd
Cpe Cpne8 Cracdl Csmd3 Csrnp2 Csrnp3 Cul1 Cyria Dag1 Dctn5 Dcx Ddx20 Ddx3x Ddx5 Dhx9 Dip2b Dixdc1 Dmxl2 Dnm3 Dock10 Dpp10 Dusp14 Dync1h1 Dync2h1 Dynll2
Dynlrb1 Ece1 Edem3 Eif3k Eif4h Elovl5 Eml4 Enpp5 Erp29 Esf1 Extl2 Faim2 Fam120c Fam3c Fbxl20 Flrt1 Fosb Foxk2 Fry Gabbr2 Gabra1 Gabrb2 Gabrg2 Gabrg3 Gad2
Ganab Gap43 Gapdhrt2 Gda Gdpd1 Glg1 Glmn Gls Gnai1 Gng3 Gpm6a Gpm6b Gpr101 Gpr155 Gpr6 Gprasp1 Gria2 Grin2b Gstm2 Heatr5b Hectd4 Herc1 Herc2 Hgsnat Homer1
Hrk Hsp90b1 Hspa13 Hspa4 Hspd1 Il6st Insyn2b Islr2 Itgav Itm2b Itm2c Itpr1 Jcad Kcna1 Kcng1 Kidins220 Kif5b Kndc1 Krt9 Ktn1 Lamp1 Lamtor1 Laptm4a Lemd3 Lgi1
Lmbrd1 Lmbrd2 Lmo3 Lpar1 Lrig2 Lrp1 Lrp11 Lrp8 Lrrc10b Lrrn2 Lrrn3 Ly6h Macf1 Magee1 Maneal Map1b Map1lc3b Map9 Mapkbp1 Mapre2 Marchf6 Mat2a Matr3 Mbp Med16
Med25 Mesd Mga Mllt11 Mras mt-Co1 mt-Cytb mt-Nd1 Mtdh Mtf2 Mxd1 Mycbp2 Myh10 Nalcn Nap1l2 Napb Nav1 Ncam1 Ncam2 Ncan Ncdn Nceh1 Ndufa11 Ndufa12 Ndufa2
Ndufb10 Ndufb7 Ndufs5 Ndufs7 Ndufv3 Nedd4 Negr1 Neo1 Neto2 Neurl1b Nexmif Nf1 Nfasc Nlgn3 Nmt1 Npy1r Nrcam Nrsn2 Nrxn1 Nt5c3b Onecut1 Ophn1 Oprl1 Osbpl8 Pcdh1
Pcdh10 Pcdh11x Pcdh19 Pcdh7 Pcdhb16 Pcm1 Pcsk1n Pcyox1 Pde10a Pdia3 Pds5b Pdzd8 Phip Pnma2 Polr2a Pom121 Ppip5k1 Ppip5k2 Ppp1r1b Ppp2r5b Prickle2 Prkaca Prkacb Prkar2b Prmt6
Prnp Prpf8 Prrt3 Psmd8 Ptchd4 Ptms Ptpra Ptprr Ptprs Rab15 Rab9b Rac1 Ranbp6 Rasgef1a Rasgrf1 Rbfox2 Rbfox3 Reep5 Relch Rev3l Rftn1 Rgs4 Rgs8 Rit2 Robo1
Robo2 Rogdi Rsf1 Rsrp1 Rtn3 Ryr1 S1pr5 Scaper Scg2 Scn3b Scn4b Scyl1 Sec61a1 Sec62 Sel1l Selenom Sema3a Septin5 Serinc1 Serinc3 Serpine2 Setx Sh3bgrl3 Slc2a3 Slc30a1
Slc32a1 Slc4a4 Slc4a7 Slc6a1 Slc6a15 Slitrk1 Slmap Snrnp200 Snrpd3 Sntg1 Snx13 Snx14 Sorcs2 Sorl1 Sowahb Sox11 Spock2 Sprn Srf Srp68 Ssr3 St7l Stk25 Stmn2 Stt3b
Stum Sulf2 Sun2 Sv2a Syngr3 Syp Syt1 Syt11 Syt12 Syt4 Syt7 Tac1 Taf1 Tapt1 Tcaf1 Tceal5 Timm8b Tle1 Tle5 Tm9sf2 Tm9sf3 Tmbim6 Tmem131 Tmem178b Tmem278
Tmem59l Tmx2 Tmx4 Tnfrsf11a Tnfrsf13c Tnik Tpm2 Trank1 Trio Tro Trrap Tspan13 Tspan3 Tspoap1 Tspyl4 Ttbk1 Ttc3 Ubr4 Ubr5 Ugcg Unc5c Uqcr10 Vmp1 Vps13d Vps26b
Vti1b Wbp2 Wdfy3 Wdr35 Wdr37 Wdr7 Xpot Ylpm1 Zbtb37 Zdbf2 Zdhhc21 Zfhx4
